# CPC016 A549 6H-cgs 20625-10.0

Organism: Homo sapiens
Source: Enrichr library LINCS L1000 Chem Pert
Set type: genes differentially expressed after treatment with a drug or compound
Resource: https://clue.io/

Up-regulated or higher (130):
COPS8, CD81, IGHM, KAT8, LRPAP1, CD4, PATJ, ENPP1, PTPN22, TALDO1, USP15, PIP, PTGDR, NPRL3, ARIH1, GFAP, NPEPL1, AAGAB, LILRB3, ITGA2B, RREB1, SMC3, EXT1, WSB1, DCAF11,
KDM5B, CEND1, LSM14A, PCNA, UBE3C, PIP4K2A, CEP76, PRPSAP2, ALDH9A1, REEP4, DBI, ARID4B, PPIC, ITPR1, HUS1, GSAP, MAPK14, CLN3, EDEM1, APOOL, KATNA1, CDC14B, COPZ1, MARS1, PEBP1,
PSMB5, SOS2, ETF1, IL13RA1, IGHMBP2, COCH, PDK3, NRP1, DLD, CPD, UBR7, NALF2, GPD2, KDM4A, P2RY2, FASTKD5, GGCX, TMEM109, CDH3, INTS9, DNAJC6, TAOK2, PGGT1B, COPS7B, LIMK1,
BCAR3, CNOT3, JMJD7, TJAP1, NRXN2, ALOX5AP, ALDOC, CXCR4, TAPBPL, GABPB1, JAKMIP2, EP300, IDH3A, PPIA, PSORS1C2, PCBD1, PPFIBP2, WASHC3, JUN, NRIP3, TANC2, TBC1D1, LMO4, IL22RA1, P2RY14,
BTF3P11, ATP2A3, CEP104, ETS1, MYCBP2, NEU2, CDC14A, PHKA1, CCND1, RBCK1, IL16, KIF22, FRMPD1, IFT81, HUNK, ZNF10, YME1L1, ACD, PYGL, RBKS, PREPL, HNRNPA3, POU3F2, POLR2I, IGF1R,
MLEC, FBXO9, DMWD, ANKRD12, ITGB1BP1

Down-regulated or lower (81):
CIB2, GDI2, APOD, ARRB2, CEP135, CLDN7, ERVMER34-1, EFNA4, PRB1, ASH1L, TNFRSF4, HHEX, PVRIG, RAB27A, EEF1G, HADHA, CPS1, ZNHIT2, AMZ2, ZSCAN12, CBL, APOC4, DHRS2, CCL5, ASAP3,
DLG3, ESR1, BRF1, DKC1, ASGR2, PFKL, CBFB, AGPAT4, DEPDC5, HEG1, DPYD, ZZEF1, MAPKAPK5-AS1, ATF7IP, SKIC2, BLOC1S1, DNAL4, ZYX, HEMK1, ADGRB3, CCDC92, FAM120A, AKR1C1, COL8A1, DNAJC4,
HADHB, PSMC6, ZSCAN16, ABHD5, CDKN1C, CDADC1, H3C11, TBP, CEBPE, BLK, CALM1, NOP14-AS1, CTRB2, ARHGAP25, ZNF91, CPS1-IT1, GHITM, EXO5, BRCA2, EIF1B, FBP2, CASP10, ATRX, CNTNAP1, EHMT1,
ZNF79, PUM2, CHRNB1, ALDH6A1, COL5A3, AP1M2
